Set: LJP007 HT29 24H-NVP-BGT226-0.12
Species: Homo sapiens
Database: Enrichr library LINCS L1000 Chem Pert
Set type: genes differentially expressed after treatment with a drug or compound
Resource: https://clue.io/

Up-regulated or higher (119):
MUC5B, TNFSF13, CDK19, HSD17B11, MVP, KLHL24, PDZK1IP1, SPATA20, STX1A, WFDC2, SRPX, ALDH2, PHF1, CRISP3, GRN, TXNL4B, QPRT, ISG20, WIPI1, WSB1, GOLGA8H, IDS, CHI3L1, BAZ2B, LPP,
ERBB2, OBSL1, SNHG32, MXI1, TPP1, DNAJB2, UCP2, GCC2, TMC5, ALOX5AP, SLC2A3, MAFF, SH3YL1, CAPG, ACBD3, MLPH, VAT1, KDM3A, ATP9A, NEU1, ARHGAP32, TMPRSS3, ATF4, PDGFD, CTSA,
SAT1, RETREG2, GSN, MTUS1, LOC100272216, PLPP2, SQSTM1, BACE2, CD55, NUPR1, ISG15, ASPN, HERC2, AAK1, ORAI3, TNFSF10, ERBB3, MOAP1, TSPAN8, VNN1, ANKRD10, PKD1P1, DDIT3, ETV5, SULT1C2,
TRIM2, RAP1GAP, PROM1, GOLGA8A, MUC5AC, PLBD1, DDX17, SULT1A2, CDIPT, ASAP2, NGRN, VPS13C, IFI6, SOX9, LCN2, SLC7A11, BTG1, HOOK2, FOXO4, COL9A3, RRAGD, COL9A2, LOC399491, DARS1, CPD,
KYNU, ASL, AMDHD2, SULT1A1, TMEM87A, TENT5A, PHYH, WDTC1, SPINT1, RGS16, SEL1L3, N4BP2L2, PACSIN2, CDKN1C, ANKRD36B, ABCC3, GDF15, VWA5A, NPIPA1

Down-regulated or lower (141):
- ACOT7 (acyl-CoA thioesterase 7)
- ADA2 (adenosine deaminase 2)
- ADISSP (adipose secreted signaling protein)
- ASF1B (anti-silencing function 1B histone chaperone)
- ATAD2 (ATPase family AAA domain containing 2)
- BIRC5 (baculoviral IAP repeat containing 5)
- C6orf62 (chromosome 6 open reading frame 62)
- C7 (complement C7)
- CA1 (carbonic anhydrase 1)
- CAV1 (caveolin 1)
- CCL18 (C-C motif chemokine ligand 18)
- CCNA2 (cyclin A2)
- CCNB2 (cyclin B2)
- CCNF (cyclin F)
- CD99 (CD99 molecule (Xg blood group))
- CDC20 (cell division cycle 20)
- CDC25A (cell division cycle 25A)
- CDC42 (cell division cycle 42)
- CDC42EP3 (CDC42 effector protein 3)
- CDC6 (cell division cycle 6)
- CDCA4 (cell division cycle associated 4)
- CDK1 (cyclin dependent kinase 1)
- CDKN3 (cyclin dependent kinase inhibitor 3)
- CDT1 (chromatin licensing and DNA replication factor 1)
- CENPA (centromere protein A)
- CENPU (centromere protein U)
- CKS1B (CDC28 protein kinase regulatory subunit 1B)
- CKS2 (CDC28 protein kinase regulatory subunit 2)
- CLIC2 (CLIC family member 2)
- CSTA (cystatin A)
- CTNNAL1 (catenin alpha like 1)
- DCK (deoxycytidine kinase)
- DLD (dihydrolipoamide dehydrogenase)
- DLGAP5 (DLG associated protein 5)
- DNAJC9 (DnaJ heat shock protein family (Hsp40) member C9)
- DTL (denticleless E3 ubiquitin protein ligase adapter)
- EIF1AX (eukaryotic translation initiation factor 1A X-linked)
- ENO1 (enolase 1)
- EREG (epiregulin)
- FABP5 (fatty acid binding protein 5)
- FEN1 (flap structure-specific endonuclease 1)
- FGFBP1 (fibroblast growth factor binding protein 1)
- FHL1 (four and a half LIM domains 1)
- FLNA (filamin A)
- GCLM (glutamate-cysteine ligase modifier subunit)
- GINS1 (GINS complex subunit 1)
- GINS2 (GINS complex subunit 2)
- GJA1 (gap junction protein alpha 1)
- GLIPR1 (GLI pathogenesis related 1)
- GRWD1 (glutamate rich WD repeat containing 1)
- GTF2A2 (general transcription factor IIA subunit 2)
- H2AX (H2A.X variant histone)
- H2BC12 (H2B clustered histone 12)
- HBB (hemoglobin subunit beta)
- HDGFL3 (HDGF like 3)
- HIGD1A (HIG1 hypoxia inducible domain family member 1A)
- HMBS (hydroxymethylbilane synthase)
- HMGB2 (high mobility group box 2)
- HMMR (hyaluronan mediated motility receptor)
- HOPX (HOP homeobox)
- ID3 (inhibitor of DNA binding 3)
- ILF2 (interleukin enhancer binding factor 2)
- KCTD12 (potassium channel tetramerization domain containing 12)
- KPNA2 (karyopherin subunit alpha 2)
- KRT14 (keratin 14)
- KRT5 (keratin 5)
- KRT6A (keratin 6A)
- LBR (lamin B receptor)
- LIG1 (DNA ligase 1)
- LMNB1 (lamin B1)
- MAD2L1 (mitotic arrest deficient 2 like 1)
- MAL (mal, T cell differentiation protein (MAL blood group))
- MCM10 (minichromosome maintenance 10 replication initiation factor)
- MCM2 (minichromosome maintenance complex component 2)
- MCM3 (minichromosome maintenance complex component 3)
- MCM4 (minichromosome maintenance complex component 4)
- MCM5 (minichromosome maintenance complex component 5)
- MCM6 (minichromosome maintenance complex component 6)
- MCM7 (minichromosome maintenance complex component 7)
- MELK (maternal embryonic leucine zipper kinase)
- MRPS12 (mitochondrial ribosomal protein S12)
- MSH2 (mutS homolog 2)
- MSH6 (mutS homolog 6)
- NAT1 (N-acetyltransferase 1)
- NEK2 (NIMA related kinase 2)
- NELL2 (neural EGFL like 2)
- NME1 (NME/NM23 nucleoside diphosphate kinase 1)
- PAICS (phosphoribosylaminoimidazole carboxylase and phosphoribosylaminoimidazolesuccinocarboxamide synthase)
- PARP2 (poly(ADP-ribose) polymerase 2)
- PBK (PDZ binding kinase)
- PCLAF (PCNA clamp associated factor)
- PCNA (proliferating cell nuclear antigen)
- PDGFC (platelet derived growth factor C)
- PDLIM1 (PDZ and LIM domain 1)
- PLK1 (polo like kinase 1)
- POLE2 (DNA polymerase epsilon 2, accessory subunit)
- PRMT1 (protein arginine methyltransferase 1)
- PRPS1 (phosphoribosyl pyrophosphate synthetase 1)
- PSIP1 (PC4 and SRSF1 interacting protein 1)
- PSMA2 (proteasome 20S subunit alpha 2)
- PTTG1 (PTTG1 regulator of sister chromatid separation, securin)
- PXMP2 (peroxisomal membrane protein 2)
- RANBP1 (RAN binding protein 1)
- RDX (radixin)
- RFC3 (replication factor C subunit 3)
- RRM1 (ribonucleotide reductase catalytic subunit M1)
- RRM2 (ribonucleotide reductase regulatory subunit M2)
- S100A10 (S100 calcium binding protein A10)
- S100A8 (S100 calcium binding protein A8)
- S100A9 (S100 calcium binding protein A9)
- SCEL (sciellin)
- SHC1 (SHC adaptor protein 1)
- SLBP (stem-loop histone mRNA binding protein)
- SPARC (secreted protein acidic and cysteine rich)
- SPRR1A (small proline rich protein 1A)
- SPRR1B (small proline rich protein 1B)
- SPRR3 (small proline rich protein 3)
- SQLE (squalene epoxidase)
- SRGN (serglycin)
- STMN1 (stathmin 1)
- SUV39H1 (SUV39H1 histone lysine methyltransferase)
- TAGLN2 (transgelin 2)
- TCTN1 (tectonic family member 1)
- TFDP1 (transcription factor Dp-1)
- THBS1 (thrombospondin 1)
- TK1 (thymidine kinase 1)
- TMPO (thymopoietin)
- TMX1 (thioredoxin related transmembrane protein 1)
- TOP2A (DNA topoisomerase II alpha)
- TRIP13 (thyroid hormone receptor interactor 13)
- TUBB (tubulin beta class I)
- TYMS (thymidylate synthetase)
- UBE2C (ubiquitin conjugating enzyme E2 C)
- UBE2S (ubiquitin conjugating enzyme E2 S)
- USP1 (ubiquitin specific peptidase 1)
- VBP1 (VHL binding protein 1)
- VRK1 (VRK serine/threonine kinase 1)
- XPO7 (exportin 7)
- YKT6 (YKT6 vesicular SNARE protein)
- YWHAE (tyrosine 3-monooxygenase/tryptophan 5-monooxygenase activation protein epsilon)
- ZWINT (ZW10 interacting kinetochore protein)
